CPC012 HA1E 6H-st056792-10.0
Homo sapiens, Enrichr library LINCS L1000 Chem Pert

Set type: genes differentially expressed after treatment with a drug or compound
Resource: https://clue.io/

Up-regulated or higher (166):
ARL6IP1, AP2S1, ADH5, DYNC1LI1, EPOR, SOX11, TAF4, NABP1, ELAC2, CDH3, HBB, ATP5MJ, PLCB3, RFX1, ZNF586, CHMP1B, P4HTM, PTPRF, CCNC, BSPRY, CPD, CELSR1, ANKRD10, SH3BP5, TMT1A,
DERA, COQ8A, FBXL12, CCL25, CCR9, SPINK2, GPR107, HIGD1B, ASRGL1, ATP1A1, GALNS, CASP6, MTCL1, MAPRE3, AMDHD2, PAX4, CMC2, PRCP, H2BC8, CEP76, FAM107A, MMP1, C11orf71, HIGD2A, RPA1,
SLC30A10, NUDT21, FGF5, UBE2C, CCDC59, GAPDH, CCKBR, ANKRD36BP2, HGD, GOLGA2, NPEPL1, SOD2, TMCO1, UBQLN2, SFRP1, PLCE1, CORO1A, PPP1R14B, ACO2, MNAT1, LAMB4, AASS, TMEM97, SMNDC1, RFPL2,
HAUS7, NOTCH1, PKLR, SRC, ARHGAP28, AKAP8L, DNMT1, ZNF821, WASHC3, PTK2B, HDGFL3, C5, HAVCR1, IKBKE, FNBP1, ACSM1, PHGDH, CD44, BAP1, LAP3, MARS1, NRG1, HSPH1, CACNA1I, PODNL1,
REEP5, ADCY2, DICER1, OTOF, ABCA1, SPIDR, EIF1AX, TBC1D9B, MELK, ESR1, GRIK1, SLC27A3, CNDP2, REG1CP, VWA7, IFT81, RREB1, NREP, BCL6, BBX, APOO, HSP90B1, HEMK1, HNF4G, AKR1B1,
ERG, FOSL2, SLC22A1, ATP11A, PODXL, PTMA, COPZ2, ADRA2C, UTP14A, IVNS1ABP, FERMT2, CTF1, TBC1D1, SPPL2B, ADCYAP1, CHML, REEP4, PRX, ACHE, SLC26A1, HNRNPAB, CFH, GTF2E2, DSG2, POLD4,
PLP1, FOXO1, DPM2, NAXD, APOE, AQP1, DTNA, CD6, FOXC2, MEAK7, GATA2, ANKRA2, AURKA, ENTREP3, OR10H2, PNLIPRP2

Down-regulated or lower (49):
ABCE1, ADCY2, AGPAT2, AP1M2, ARID5B, AZGP1, BABAM2, BAHD1, BNIP3L, C19orf53, CACNB1, CADM4, CCDC88A, CCL22, CETN3, CLPP, DDX43, DHRS2, DNASE2, DRAP1, EGFR, EGOT, ELK1, FEV, GALR2,
GCAT, H2AC16, H2BC8, HLA-DRA, JADE2, L1CAM, L1TD1, LYRM1, MAPKAPK2, MBNL1, NAV2, NIBAN1, NR1H2, OR10J1, PCM1, PPFIBP2, RNH1, RRN3, RTN2, TLE6, TOP2A, TXNL4B, UBR5, USP6NL
